BRAF.RAF1 CPC014 NPC 24H:BRD-K05804044-001-01-1:10
Homo sapiens, KEA3, L1000FWD kinase drug targets library

Content: genes that change under drugs that target the kinase (L1000)

Genes (437):
ABCC4, ABCG1, ACTA1, ACTB, ACTC1, ADD3, ADH1B, ADM, AHCYL1, AHNAK2, ALDH1A3, AMIGO2, ANKRD10, ANXA2P2, APOBEC3A, APOC1, APPBP2, AQP1, ARID5B, ARL4C, ASMTL, ASNS, ASPN, ASRGL1, ATG3,
ATP1B1, ATP2A2, AUTS2, BBX, BCAS3, BCL2, BCL2A1, BID, BNIP3L, BTG2, C3, CADM1, CALR, CAPG, CASK, CAST, CCND2, CCNE1, CCR1, CD24, CD58, CD86, CD9, CD99, CDC25B,
CDC42BPA, CDH11, CDK6, CEMIP, CEP57, CHI3L1, CHRDL1, CLC, CLIC3, CLU, CMTM6, CNN1, COL15A1, COL1A2, COL4A2, COL5A1, COL5A2, COL6A1, COMP, COQ8A, CPQ, CRYAB, CRYBG1, CSGALNACT1, CSRP1,
CTBP2, CTDSPL2, CTNNB1, CTSC, CTSD, CTSH, CTTN, CX3CR1, CXADR, CXCL1, CXCL10, CXCL14, CXCL8, CYBB, CYP1A1, CYTL1, DAB2, DAPK1, DCBLD2, DCN, DDX3Y, DENND5A, DES, DIO2, DLD,
DLEU2, DMD, DNAJB1, DNAJB2, DNTT, DSTN, DUSP1, DUSP14, DUSP3, DUSP4, DUSP6, ECM1, EDN3, EEF1A2, EFNA1, EGF, EGFR, EGR1, EGR2, EGR3, EHD2, EIF1AY, EIF4A1, EPB41L2, EPHA2,
EPHA3, EPHB4, EPHX1, EREG, ESR1, ETS2, ETV1, ETV5, EXO1, EXT1, F5, FABP3, FAM114A1, FAM3C, FBLN1, FGL2, FILIP1L, FLRT3, FOLR1, FOSL1, FRS2, FRZB, FYN, FZD6, G0S2,
GADD45B, GAL, GAPDH, GATM, GINS4, GLIPR1, GLUL, GNAS, GOLGA8B, GPM6B, GPR37, GUCY1A1, GZMA, H1-2, H2BC12, H2BC12L, H2BC5, HCAR3, HEPH, HES1, HIGD1A, HIVEP1, HK2, HLA-DQA1, HLA-E,
HLF, HMG20B, HNMT, HNRNPH1, HOMER1, HOXA1, HOXC6, HSPA6, HSPB8, HSPG2, HSPH1, IARS2, ICAM1, ID1, IFI27, IFI44L, IFI6, IFITM1, IFITM2, IFITM3, IFT57, IGF2BP3, IGFBP3, IGFBP5, IGHMBP2,
IGSF3, IL13RA2, IL32, INPP1, ITGA5, ITGB1BP1, ITIH5, ITPR2, JCAD, JUN, KAT6A, KCTD12, KDELR3, KDM5D, KIF14, KIF2C, KLHDC10, KRT14, KRT17, L1CAM, LBH, LDB3, LGALS3, LIF, LIG1,
LITAF, LMO4, LOX, LOXL1, LPP, LRIG1, LRP8, LUM, MAOA, MAP4K5, MAP7, MAPKAPK2, MAPRE2, MARCO, MB, ME2, MEF2C, MEIS2, MGP, MLLT11, MMP3, MMP7, MN1, MOXD1, MTF2,
MX2, MYBPC1, MYL9, MYOT, NADK, NBPF10, NCAPD2, NCF1C, NCK2, NDUFS6, NEB, NFKBIB, NMT2, NOTCH1, NOTCH2, NPR3, NPTX2, NR4A2, NRN1, NT5DC2, NTRK2, NTS, OAT, OLFM4, OLFML2A,
OLR1, PAGE4, PAK6, PALLD, PARP8, PARVA, PAX8, PBX3, PCDH9, PDE4DIP, PDE8B, PDGFD, PDGFRA, PDIA5, PDLIM1, PDLIM3, PEBP1, PECAM1, PECR, PGD, PHLDA1, PIK3C2B, PIK3CA, PIK3R1, PIM1,
PKP4, PLAGL1, PLN, PLOD2, PLPP3, PLXND1, PMP22, PNMA2, PNN, POLE2, POLQ, PPP1R12B, PPP1R3C, PPP3CA, PRKCA, PRKD3, PRUNE2, PSD3, PTER, PTP4A3, PTPN1, RAB31, RAB38, RABAC1, RAP2C,
RBM47, RBP4, RBPMS, REC8, REEP1, RERE, RFC5, RGS1, RHOA, RHOBTB3, RIOX2, RND3, RPS4Y1, RRM2, RTL8C, RUSC1, RXRA, RXYLT1, S100A10, S100A12, S100A13, S100P, SCGB2A1, SCPEP1, SDHB,
SEC31A, SEC61G, SELENBP1, SELENOP, SERF2, SERPINA1, SERPINB2, SERPINB3, SFRP1, SH3BP4, SHC1, SLC16A6, SLC1A1, SLC3A1, SLC5A3, SLC7A7, SORBS1, SOS2, SPAG7, SPINK1, SPON2, SPRY1, SPRY2, SPRY4, SPTSSA,
SRSF7, STC1, STK25, STK26, STK38L, STXBP6, SUB1, SULF1, SUZ12, SVIL, SYNJ2, TAGLN, TAGLN2, TBL1X, TCEA2, TCTA, TCTN1, TFDP1, TFPI, TGFA, TGFB1I1, TIMELESS, TLR4, TMEM106B, TMEM131L,
TMEM176A, TMEM176B, TMEM204, TMEM255A, TNFAIP6, TNFRSF11B, TNNT1, TNS1, TOB1, TPD52L2, TPM1, TPM2, TPM4, TRAF5, TRIM16, TRIM2, TRIO, TTC3, TUBB2A, TUBB6, TXNIP, UGT2B15, UGT2B17, UPP1, USP1,
VAT1, VCAM1, VCAN, WDR12, WDR26, WNT5A, ZBTB18, ZFP36L1, ZHX2, ZIC1, ZMYND8, ZNF589
